# CPC014 MCF7 6H-BRD-K50387473-10.0

Organism: Homo sapiens
Source: Enrichr library LINCS L1000 Chem Pert
Set type: genes differentially expressed after treatment with a drug or compound
Resource: https://clue.io/

Up-regulated or higher (113):
AAK1, ABCC3, ABI2, ACO2, ADCYAP1, ALAD, AOX1, APBB2, APOA1, APOE, APPBP2, AR, ARID1A, ATP6V0A2, AURKA, AVEN, B3GALT4, BAX, BDH2, BHMT2, BNIP3L, C11orf71, C1orf116, CAMK2B, CARD8,
CCDC7, CCHCR1, CCND2, CD27, CDC14A, CEP68, CFH, CLEC10A, CLU, CMTM6, CNOT1, CNPPD1, COL18A1, COPE, COX7C, CPA2, CRCT1, CRISP1, CTC1, CWH43, CXXC1, CYBB, CYP2E1, DAPK1, DPM2,
DYRK2, EI24, EIF2B3, EIF3B, ENSA, ENTPD4, EPOR, F10, FAM182B, FAM90A1, FOSL2, GET3, GHR, GLG1, GP9, GRID2, HAB1, HSPA1L, IFNGR1, IGFBP1, IGFBP2, INKA2, ITCH, ITGB4, KAZALD1,
KCNK1, KIF15, KRIT1, LEPR, LIG3, LIMCH1, LTBP4, MIA2, NFIB, NOP14-AS1, NPM1, NRXN2, ODR4, OGFRL1, P4HA2, PAGR1, PKP3, PLS1, PNP, RAB3GAP2, RAD50, RSU1, SOX11, SZRD1, TAF1A,
TAF4, TAOK1, TCF12, TCP1, TEAD3, TEDC2, TLCD3A, TLL2, VWA7, ZNF821, ZNF83, ZNF91, ZWINT

Down-regulated or lower (86):
- ACTR5 (actin related protein 5)
- ADAM12 (ADAM metallopeptidase domain 12)
- ADD3 (adducin 3)
- ADSL (adenylosuccinate lyase)
- AGK (acylglycerol kinase)
- AHSA1 (activator of HSP90 ATPase activity 1)
- AKIRIN2-AS1
- ALMS1 (ALMS1 centrosome and basal body associated protein)
- AOX1 (aldehyde oxidase 1)
- ARID4B (AT-rich interaction domain 4B)
- ARL3 (ARF like GTPase 3)
- ASMT (acetylserotonin O-methyltransferase)
- ATP6V0E1 (ATPase H+ transporting V0 subunit e1)
- ATP6V1D (ATPase H+ transporting V1 subunit D)
- B3GNT1
- BBIP1 (BBSome interacting protein 1)
- BCL10 (BCL10 immune signaling adaptor)
- CALM1 (calmodulin 1)
- CALU (calumenin)
- CASP3 (caspase 3)
- CCNH (cyclin H)
- CD6 (CD6 molecule)
- CD74 (CD74 molecule)
- CEND1 (cell cycle exit and neuronal differentiation 1)
- CGREF1 (cell growth regulator with EF-hand domain 1)
- CHKB (choline kinase beta)
- CISD1 (CDGSH iron sulfur domain 1)
- CMKLR1 (chemerin chemokine-like receptor 1)
- CNDP2 (carnosine dipeptidase 2)
- COPB2 (coat protein complex I subunit beta 2)
- CTSE (cathepsin E)
- CYP1A1 (cytochrome P450 family 1 subfamily A member 1)
- DEFB1 (defensin beta 1)
- DENR (density regulated re-initiation and release factor)
- DIMT1 (DIM1 rRNA methyltransferase and ribosome maturation factor)
- DMAC2L (distal membrane arm assembly component 2 like)
- DSP (desmoplakin)
- DTX3 (deltex E3 ubiquitin ligase 3)
- EIF3M (eukaryotic translation initiation factor 3 subunit M)
- EIF5B (eukaryotic translation initiation factor 5B)
- EPHA3 (EPH receptor A3)
- EPHB1 (EPH receptor B1)
- FBLN2 (fibulin 2)
- FBXO11 (F-box protein 11)
- FBXW10B (F-box and WD repeat domain containing 10B)
- FUBP1 (far upstream element binding protein 1)
- GNPDA1 (glucosamine-6-phosphate deaminase 1)
- GORASP2 (golgi reassembly stacking protein 2)
- GPR161 (G protein-coupled receptor 161)
- GRM4 (glutamate metabotropic receptor 4)
- HFE (homeostatic iron regulator)
- HLA-DRA (major histocompatibility complex, class II, DR alpha)
- HUWE1 (HECT, UBA and WWE domain containing E3 ubiquitin protein ligase 1)
- IGLV6-57 (immunoglobulin lambda variable 6-57)
- ING1 (inhibitor of growth family member 1)
- JMJD6 (jumonji domain containing 6, arginine demethylase and lysine hydroxylase)
- KCNK15 (potassium two pore domain channel subfamily K member 15)
- KLK8 (kallikrein related peptidase 8)
- LMO4 (LIM domain only 4)
- LSM14A (LSM14A mRNA processing body assembly factor)
- MNAT1 (MNAT1 component of CDK activating kinase)
- MROH9 (maestro heat like repeat family member 9)
- MTCL1 (microtubule crosslinking factor 1)
- NUSAP1 (nucleolar and spindle associated protein 1)
- PCM1 (pericentriolar material 1)
- PLK1 (polo like kinase 1)
- POLR1HASP (POLR1H antisense, pseudogene)
- PRR15L (proline rich 15 like)
- PSMB1 (proteasome 20S subunit beta 1)
- PSMB10 (proteasome 20S subunit beta 10)
- PTGES (prostaglandin E synthase)
- RPA3 (replication protein A3)
- RPN1 (ribophorin I)
- SYNE2 (spectrin repeat containing nuclear envelope protein 2)
- TCERG1 (transcription elongation regulator 1)
- TFDP1 (transcription factor Dp-1)
- TG (thyroglobulin)
- TIAM1 (TIAM Rac1 associated GEF 1)
- TMCO1 (transmembrane and coiled-coil domains 1)
- TRAPPC6A (trafficking protein particle complex subunit 6A)
- TSPAN3 (tetraspanin 3)
- ZNF473 (zinc finger protein 473)
- ZNF839 (zinc finger protein 839)
- ZNF93 (zinc finger protein 93)
- ZNRF4 (zinc and ring finger 4)
- ZRSR2 (zinc finger CCCH-type, RNA binding motif and serine/arginine rich 2)
